BRD-K08799216_pelitinib_MDAMB231_3_h_3.33_um
Homo sapiens, Harmonizome dataset LINCS L1000 CMAP Signatures of Differentially Expressed Genes for Small Molecules

Set type: small molecule perturbation
Association: gene-small molecule associations by differential expression of gene following small molecule perturbation
Measurement: gene expression by L1000 assay

Increased expression (28):
SFTPB, FCER1A, SFTPC, CXCL14, H1-0, TBC1D31, KRT18, TNFSF10, BST2, SERPINA1, PLAAT3, SIRT3, SLC1A1, IGHM, LEPROT, NKX2-1, NGRN, IFITM1, TPSB2, ABAT, OXTR, GSTT1, PGGHG, CPA3, DHCR24,
1060P11.3, IGFBP2, TPSAB1

Decreased expression (66):
- DLD (dihydrolipoamide dehydrogenase)
- CYP1B1 (cytochrome P450 family 1 subfamily B member 1)
- ATF3 (activating transcription factor 3)
- THBS1 (thrombospondin 1)
- GREM1 (gremlin 1, DAN family BMP antagonist)
- PLN (phospholamban)
- NR4A2 (nuclear receptor subfamily 4 group A member 2)
- SNAI2 (snail family transcriptional repressor 2)
- GATA6 (GATA binding protein 6)
- COL6A1 (collagen type VI alpha 1 chain)
- EFNB2 (ephrin B2)
- DUSP2 (dual specificity phosphatase 2)
- FABP4 (fatty acid binding protein 4)
- COG5 (component of oligomeric golgi complex 5)
- PLA2G2A (phospholipase A2 group IIA)
- THBD (thrombomodulin)
- TOX3 (TOX high mobility group box family member 3)
- PTGER4 (prostaglandin E receptor 4)
- DUSP5 (dual specificity phosphatase 5)
- KANK2 (KN motif and ankyrin repeat domains 2)
- AREG (amphiregulin)
- RRM2 (ribonucleotide reductase regulatory subunit M2)
- ELF3 (E74 like ETS transcription factor 3)
- JAG1 (jagged canonical Notch ligand 1)
- INAVA (innate immunity activator)
- CAV2 (caveolin 2)
- TIPARP (TCDD inducible poly(ADP-ribose) polymerase)
- HOXA5 (homeobox A5)
- LAMB1 (laminin subunit beta 1)
- E2F2 (E2F transcription factor 2)
- ADRB2 (adrenoceptor beta 2)
- CXCL8 (C-X-C motif chemokine ligand 8)
- LAMA4 (laminin subunit alpha 4)
- TFF1 (trefoil factor 1)
- MARCKS (myristoylated alanine rich protein kinase C substrate)
- MUC5B (mucin 5B, oligomeric mucus/gel-forming)
- CTSK (cathepsin K)
- IER3 (immediate early response 3)
- PLAT (plasminogen activator, tissue type)
- SLC4A4 (solute carrier family 4 member 4)
- CA2 (carbonic anhydrase 2)
- PDE4B (phosphodiesterase 4B)
- PRKAR2B (protein kinase cAMP-dependent type II regulatory subunit beta)
- LXN (latexin)
- COL13A1 (collagen type XIII alpha 1 chain)
- MFAP5 (microfibril associated protein 5)
- PIK3R1 (phosphoinositide-3-kinase regulatory subunit 1)
- STEAP1 (STEAP family member 1)
- DES (desmin)
- AGR2 (anterior gradient 2, protein disulphide isomerase family member)
- PEG3 (paternally expressed 3)
- CXCL12 (C-X-C motif chemokine ligand 12)
- NRCAM (neuronal cell adhesion molecule)
- ECM2 (extracellular matrix protein 2)
- RARRES1 (retinoic acid receptor responder 1)
- HOXB2 (homeobox B2)
- NR4A3 (nuclear receptor subfamily 4 group A member 3)
- RIN2 (Ras and Rab interactor 2)
- NRP1 (neuropilin 1)
- MGLL (monoglyceride lipase)
- F2RL1 (F2R like trypsin receptor 1)
- MAFF (MAF bZIP transcription factor F)
- GAS1 (growth arrest specific 1)
- CDKN1A (cyclin dependent kinase inhibitor 1A)
- KLF4 (KLF transcription factor 4)
- TFRC (transferrin receptor)
